# c-Kit-IN-1_NCI-H2122

Organism: Homo sapiens
Source: Harmonizome dataset Tahoe Therapeutics Tahoe 100M Perturbation Atlas
Set type: drug perturbation
Association: gene-drug perturbation associations by differential expression of gene following drug perturbation
Measurement: gene expression by RNA-seq

c-Kit-IN-1 perturbation in NCI-H2122 cell line (Tahoe Therapeutics)

Increased expression (100):
- SLTM (SAFB like transcription modulator)
- NDRG1 (N-myc downstream regulated 1)
- USP3 (ubiquitin specific peptidase 3)
- FNIP1 (folliculin interacting protein 1)
- RYBP (RING1 and YY1 binding protein)
- LRBA (LPS responsive beige-like anchor protein)
- ANXA2 (annexin A2)
- NPTN (neuroplastin)
- GOLGA4 (golgin A4)
- MMAB (metabolism of cobalamin associated B)
- KCNMA1 (potassium calcium-activated channel subfamily M alpha 1)
- PTPN12 (protein tyrosine phosphatase non-receptor type 12)
- KRT17 (keratin 17)
- PCLO (piccolo presynaptic cytomatrix protein)
- RPL11 (ribosomal protein L11)
- SLC2A3 (solute carrier family 2 member 3)
- SFPQ (splicing factor proline and glutamine rich)
- RLF (RLF zinc finger)
- LAMB3 (laminin subunit beta 3)
- SON (SON DNA and RNA binding protein)
- BCKDHB (branched chain keto acid dehydrogenase E1 subunit beta)
- FUS (FUS DNA/RNA binding protein)
- AGO3 (argonaute RISC catalytic component 3)
- DTNA (dystrobrevin alpha)
- GBE1 (1,4-alpha-glucan branching enzyme 1)
- PTEN (phosphatase and tensin homolog)
- CCNL1 (cyclin L1)
- ATP1B1 (ATPase Na+/K+ transporting subunit beta 1)
- RPL37A (ribosomal protein L37a)
- SRPK2 (SRSF protein kinase 2)
- GPHN (gephyrin)
- JUN (Jun proto-oncogene, AP-1 transcription factor subunit)
- CSNK1A1 (casein kinase 1 alpha 1)
- LDHA (lactate dehydrogenase A)
- RAB7A (RAB7A, member RAS oncogene family)
- RTN4 (reticulon 4)
- PUM1 (pumilio RNA binding family member 1)
- DNAJC5 (DnaJ heat shock protein family (Hsp40) member C5)
- NPM1 (nucleophosmin 1)
- NBAS (NBAS subunit of NRZ tethering complex)
- NGLY1 (N-glycanase 1)
- NAA15 (N-alpha-acetyltransferase 15, NatA auxiliary subunit)
- SNX9 (sorting nexin 9)
- ANXA1 (annexin A1)
- HNRNPD (heterogeneous nuclear ribonucleoprotein D)
- HOOK2 (hook microtubule tethering protein 2)
- IGFBP3 (insulin like growth factor binding protein 3)
- SAMD4A (sterile alpha motif domain containing 4A)
- ZFAND3 (zinc finger AN1-type containing 3)
- FOXO3 (forkhead box O3)
- IGF2BP3 (insulin like growth factor 2 mRNA binding protein 3)
- BHLHE40 (basic helix-loop-helix family member e40)
- HSP90AB1 (heat shock protein 90 alpha family class B member 1)
- P4HA1 (prolyl 4-hydroxylase subunit alpha 1)
- FHIP1A (FHF complex subunit HOOK interacting protein 1A)
- PABPC1 (poly(A) binding protein cytoplasmic 1)
- PNISR (PNN interacting serine and arginine rich protein)
- EIF5B (eukaryotic translation initiation factor 5B)
- KDM3A (lysine demethylase 3A)
- DDX56 (DEAD-box helicase 56)
- MTUS1 (microtubule associated scaffold protein 1)
- SMAD3 (SMAD family member 3)
- DHX15 (DEAH-box helicase 15)
- RPL23 (ribosomal protein L23)
- DCBLD2 (discoidin, CUB and LCCL domain containing 2)
- MYH9 (myosin heavy chain 9)
- SLC38A1 (solute carrier family 38 member 1)
- TRA2A (transformer 2 alpha homolog)
- ACTR3 (actin related protein 3)
- JMJD1C (jumonji domain containing 1C)
- ITGB1 (integrin subunit beta 1)
- MKLN1 (muskelin 1)
- SMCHD1 (structural maintenance of chromosomes flexible hinge domain containing 1)
- ARIH1 (ariadne RBR E3 ubiquitin protein ligase 1)
- PUM2 (pumilio RNA binding family member 2)
- PLEC (plectin)
- TNFAIP3 (TNF alpha induced protein 3)
- ZNF292 (zinc finger protein 292)
- HELZ (helicase with zinc finger)
- TSC22D2 (TSC22 domain family member 2)
- QKI (QKI, KH domain containing RNA binding)
- P4HB (prolyl 4-hydroxylase subunit beta)
- PLEKHA1 (pleckstrin homology domain containing A1)
- BACE2 (beta-secretase 2)
- AP3B1 (adaptor related protein complex 3 subunit beta 1)
- TRIO (trio Rho guanine nucleotide exchange factor)
- RUNX1 (RUNX family transcription factor 1)
- BRD2 (bromodomain containing 2)
- MYO5B (myosin VB)
- BIRC6 (baculoviral IAP repeat containing 6)
- DSPP (dentin sialophosphoprotein)
- FMNL2 (formin like 2)
- EGFR (epidermal growth factor receptor)
- ELL2 (elongation factor for RNA polymerase II 2)
- RAB1A (RAB1A, member RAS oncogene family)
- HUWE1 (HECT, UBA and WWE domain containing E3 ubiquitin protein ligase 1)
- TAF1D (TATA-box binding protein associated factor, RNA polymerase I subunit D)
- GLS2 (glutaminase 2)
- LUC7L3 (LUC7 like 3 pre-mRNA splicing factor)
- ACTG1 (actin gamma 1)

Decreased expression (100):
- FN1 (fibronectin 1)
- PDE4D (phosphodiesterase 4D)
- CD55 (CD55 molecule (Cromer blood group))
- ZC3HAV1 (zinc finger CCCH-type containing, antiviral 1)
- DSCAM (DS cell adhesion molecule)
- FTL (ferritin light chain)
- ENO1 (enolase 1)
- VIM (vimentin)
- IMMP2L (inner mitochondrial membrane peptidase subunit 2)
- TMSB10 (thymosin beta 10)
- MAGI2 (membrane associated guanylate kinase, WW and PDZ domain containing 2)
- RSAD2 (radical S-adenosyl methionine domain containing 2)
- UGCG (UDP-glucose ceramide glucosyltransferase)
- GAPDH (glyceraldehyde-3-phosphate dehydrogenase)
- CEACAM5 (CEA cell adhesion molecule 5)
- RIGI (RNA sensor RIG-I)
- MAML2 (mastermind like transcriptional coactivator 2)
- S100A9 (S100 calcium binding protein A9)
- TPM4 (tropomyosin 4)
- RICTOR (RPTOR independent companion of MTOR complex 2)
- HSP90B1 (heat shock protein 90 beta family member 1)
- GOLGB1 (golgin B1)
- BPTF (bromodomain PHD finger transcription factor)
- B2M (beta-2-microglobulin)
- ZBTB20 (zinc finger and BTB domain containing 20)
- MYOF (myoferlin)
- LMO7 (LIM domain 7)
- AKAP9 (A-kinase anchoring protein 9)
- SAMD9 (sterile alpha motif domain containing 9)
- RORA (RAR related orphan receptor A)
- THBS1 (thrombospondin 1)
- GPC6 (glypican 6)
- TAX1BP1 (Tax1 binding protein 1)
- PLOD2 (procollagen-lysine,2-oxoglutarate 5-dioxygenase 2)
- NBEA (neurobeachin)
- EFNA5 (ephrin A5)
- SLC38A2 (solute carrier family 38 member 2)
- FLNB (filamin B)
- FAT1 (FAT atypical cadherin 1)
- NIPBL (NIPBL cohesin loading factor)
- EXOC4 (exocyst complex component 4)
- PARD3 (par-3 family cell polarity regulator)
- NRG1 (neuregulin 1)
- PDE10A (phosphodiesterase 10A)
- KYNU (kynureninase)
- IFIH1 (interferon induced with helicase C domain 1)
- ASPH (aspartate beta-hydroxylase)
- PERP (p53 apoptosis effector related to PMP22)
- NKD1 (NKD inhibitor of Wnt signaling pathway 1)
- PSD3 (pleckstrin and Sec7 domain containing 3)
- PPP3CA (protein phosphatase 3 catalytic subunit alpha)
- MED13L (mediator complex subunit 13L)
- HSPA5 (heat shock protein family A (Hsp70) member 5)
- ERBIN (erbb2 interacting protein)
- RNF213 (ring finger protein 213)
- AHNAK (AHNAK nucleoprotein)
- ITPR2 (inositol 1,4,5-trisphosphate receptor type 2)
- WARS1 (tryptophanyl-tRNA synthetase 1)
- ABHD17C (abhydrolase domain containing 17C, depalmitoylase)
- FOXP1 (forkhead box P1)
- SMYD3 (SET and MYND domain containing 3)
- DDX17 (DEAD-box helicase 17)
- TANK (TRAF family member associated NFKB activator)
- PARP14 (poly(ADP-ribose) polymerase family member 14)
- NUMB (NUMB endocytic adaptor protein)
- STK17A (serine/threonine kinase 17a)
- FTH1 (ferritin heavy chain 1)
- PTMA (prothymosin alpha)
- RAI14 (retinoic acid induced 14)
- ASH1L (ASH1 like histone lysine methyltransferase)
- UBE2H (ubiquitin conjugating enzyme E2 H)
- INPP4B (inositol polyphosphate-4-phosphatase type II B)
- ZNF638 (zinc finger protein 638)
- MAST4 (microtubule associated serine/threonine kinase family member 4)
- AGAP1 (ArfGAP with GTPase domain, ankyrin repeat and PH domain 1)
- MARCHF7 (membrane associated ring-CH-type finger 7)
- SYNE2 (spectrin repeat containing nuclear envelope protein 2)
- FBXL20 (F-box and leucine rich repeat protein 20)
- ATOSA (atos homolog A)
- RUFY1 (RUN and FYVE domain containing 1)
- MAPK6 (mitogen-activated protein kinase 6)
- MBD5 (methyl-CpG binding domain protein 5)
- RPS27A (ribosomal protein S27a)
- USP53 (ubiquitin specific peptidase 53)
- TM4SF1 (transmembrane 4 L six family member 1)
- SEC31A (SEC31 homolog A, COPII component)
- CCNI (cyclin I)
- ERRFI1 (ERBB receptor feedback inhibitor 1)
- FNDC3A (fibronectin type III domain containing 3A)
- MAML3 (mastermind like transcriptional coactivator 3)
- ZMYND8 (zinc finger MYND-type containing 8)
- EPS8 (EGFR pathway substrate 8, signaling adaptor)
- NEBL (nebulette)
- CLIP1 (CAP-Gly domain containing linker protein 1)
- RPL31 (ribosomal protein L31)
- PRELID2 (PRELI domain containing 2)
- STC1 (stanniocalcin 1)
- RPL35A (ribosomal protein L35a)
- CEP350 (centrosomal protein 350)
- KIAA1671 (KIAA1671)
